Organism: Homo sapiens
Source: Harmonizome dataset LINCS L1000 CMAP Signatures of Differentially Expressed Genes for Small Molecules
Set type: small molecule perturbation
Association: gene-small molecule associations by differential expression of gene following small molecule perturbation
Measurement: gene expression by L1000 assay

Increased expression (66):
- 1060P11.3
- ABCA8 (ATP binding cassette subfamily A member 8)
- ADAMTS5 (ADAM metallopeptidase with thrombospondin type 1 motif 5)
- ALOX5AP (arachidonate 5-lipoxygenase activating protein)
- ANXA1 (annexin A1)
- APOD (apolipoprotein D)
- BASP1 (brain abundant membrane attached signal protein 1)
- BMP2 (bone morphogenetic protein 2)
- CBLB (Cbl proto-oncogene B)
- CD24 (CD24 molecule)
- CD55 (CD55 molecule (Cromer blood group))
- CLDN3 (claudin 3)
- CLDN7 (claudin 7)
- CSRP1 (cysteine and glycine rich protein 1)
- CXCL1 (C-X-C motif chemokine ligand 1)
- CXCL8 (C-X-C motif chemokine ligand 8)
- DEFB1 (defensin beta 1)
- DUSP6 (dual specificity phosphatase 6)
- ENO2 (enolase 2)
- EXOSC4 (exosome component 4)
- FADS1 (fatty acid desaturase 1)
- FOXO1 (forkhead box O1)
- GPRC5A (G protein-coupled receptor class C group 5 member A)
- GPX3 (glutathione peroxidase 3)
- GREM1 (gremlin 1, DAN family BMP antagonist)
- HES1 (hes family bHLH transcription factor 1)
- HMOX1 (heme oxygenase 1)
- IER3 (immediate early response 3)
- IGFBP3 (insulin like growth factor binding protein 3)
- IL1B (interleukin 1 beta)
- IL7R (interleukin 7 receptor)
- ISG20 (interferon stimulated exonuclease gene 20)
- JMJD6 (jumonji domain containing 6, arginine demethylase and lysine hydroxylase)
- KCNK1 (potassium two pore domain channel subfamily K member 1)
- KRT18 (keratin 18)
- KRT19 (keratin 19)
- KRT6B (keratin 6B)
- KRT8 (keratin 8)
- LAMC2 (laminin subunit gamma 2)
- LTF (lactotransferrin)
- LY6D (lymphocyte antigen 6 family member D)
- MAL (mal, T cell differentiation protein (MAL blood group))
- MAPKAPK5 (MAPK activated protein kinase 5)
- MFAP2 (microfibril associated protein 2)
- MLF1 (myeloid leukemia factor 1)
- MLPH (melanophilin)
- MMP10 (matrix metallopeptidase 10)
- MMP3 (matrix metallopeptidase 3)
- P4HA2 (prolyl 4-hydroxylase subunit alpha 2)
- RBP1 (retinol binding protein 1)
- RCAN1 (regulator of calcineurin 1)
- RNASE4 (ribonuclease A family member 4)
- SCGB2A1 (secretoglobin family 2A member 1)
- SDC4 (syndecan 4)
- SERPINE1 (serpin family E member 1)
- SFN (stratifin)
- SIK1 (salt inducible kinase 1)
- SLC39A8 (solute carrier family 39 member 8)
- SLC43A3 (solute carrier family 43 member 3)
- SOD2 (superoxide dismutase 2)
- STC1 (stanniocalcin 1)
- TFPI (tissue factor pathway inhibitor)
- THEMIS2 (thymocyte selection associated family member 2)
- TNC (tenascin C)
- TNFAIP6 (TNF alpha induced protein 6)
- XIST (X inactive specific transcript)

Decreased expression (29):
- ALDH5A1 (aldehyde dehydrogenase 5 family member A1)
- ATMIN (ATM interactor)
- AUTS2 (activator of transcription and developmental regulator AUTS2)
- CDH2 (cadherin 2)
- CHMP4A (charged multivesicular body protein 4A)
- COL3A1 (collagen type III alpha 1 chain)
- CYTL1 (cytokine like 1)
- DDX3Y (DEAD-box helicase 3 Y-linked)
- EIF1AY (eukaryotic translation initiation factor 1A Y-linked)
- FEZ2 (fasciculation and elongation protein zeta 2)
- FKBP11 (FKBP prolyl isomerase 11)
- GLI2 (GLI family zinc finger 2)
- GPX2 (glutathione peroxidase 2)
- KDM5D (lysine demethylase 5D)
- KIF20A (kinesin family member 20A)
- NEFL (neurofilament light chain)
- NPTX2 (neuronal pentraxin 2)
- NTS (neurotensin)
- OLFM4 (olfactomedin 4)
- PTCH1 (patched 1)
- PYCARD (PYD and CARD domain containing)
- RARRES1 (retinoic acid receptor responder 1)
- RPS4Y1 (ribosomal protein S4 Y-linked 1)
- SHCBP1 (SHC binding and spindle associated 1)
- SLC7A1 (solute carrier family 7 member 1)
- SOX9 (SRY-box transcription factor 9)
- SPARCL1 (SPARC like 1)
- STK39 (serine/threonine kinase 39)
- TIMM9 (translocase of inner mitochondrial membrane 9)

Gene set: BRD-K16485616_mocetinostat_PC3_24_h_0.04_um
